CD53
Homo sapiens, Harmonizome dataset LINCS L1000 CMAP CRISPR Knockout Consensus Signatures

CD53 molecule. The protein encoded by this gene is a member of the transmembrane 4 superfamily, also known as the tetraspanin family. Most of these members are cell-surface proteins that are characterized by the presence of four hydrophobic domains. The proteins mediate signal transduction events that play a role in the regulation of cell development, activation, growth and motility. This encoded protein is a cell surface glycoprotein that is known to complex with integrins. It contributes to the transduction of CD2-generated signals in T cells and natural killer cells and has been suggested to play a role in growth regulation. Familial deficiency of this gene has been linked to an immunodeficiency associated with recurrent infectious diseases caused by bacteria, fungi and viruses. Alternative splicing results in multiple transcript variants encoding the same protein. [provided by RefSeq, Jul 2008] (NCBI Entrez Gene Database, 963)

Link: https://ncbi.nlm.nih.gov/gene/963
Set type: gene perturbation
Association: gene-gene associations by differential expression of gene A following perturbation of gene B
Measurement: gene expression by L1000 assay

Increased expression (250):
CXCL14, CEACAM5, CXADR, RPS4Y1, CXCL12, NEBL, SPARC, EIF1AY, LOXL1, AKAP8, CPE, ANOS1, TFF1, BRCA1, DPYSL3, HBB, FKBP5, DAXX, ADAT1, ACAT2, C7, KDM5D, TFDP1, FHL1, AQP1,
CA2, SFTPC, LMO3, CEACAM6, EDN3, BEX1, PDE4B, BMP7, IFRD2, PSMC3, JPT2, DKK3, MYBL2, AQP3, RGS5, MAB21L2, TMSB15A, SFTPA2, EIF4EBP1, IGFBP5, LAMP3, THBS2, L1CAM, DNAJA3, SNX13,
ASF1B, LMO2, LYZ, ACKR3, CLIC5, SYNPO, FGFR2, PRPH, CD93, MOXD1, PLPBP, XRCC5, GREM1, SET, RETREG1, SPINK5, EMP2, ERLIN2, DMBT1, FGFR1, GPA33, CD200, EIF2S3, ASAP1, HEY1,
LRP4, PTPRN2, ANKS1B, ATP10B, DHFR, TSPAN8, CARHSP1, FCN3, NRN1, BGN, NTRK2, NOLC1, MGP, ATIC, RAPGEF5, FRZB, CASP10, POSTN, ACVR1B, GPC3, PTPRZ1, CFH, NPTX2, NPIPB3, HOXB7,
LSM5, EEF1A2, MSLN, TYRP1, HSPD1, EXO1, GATD3, SLC35A5, HAUS7, NUDT21, SLC19A1, ALDH5A1, RRM1, SLCO3A1, OLFM1, CYP26A1, KCNJ15, TMEM204, CDCA4, SLC16A1, TFPI, ASH2L, ZNF652, DMAC2L, CALCRL,
PEBP1, UNG, DCTN4, ALCAM, SPARCL1, DHCR24, LIG1, ACTA2, EIF3K, ESD, RBBP4, HNRNPA3, TRIP13, RBMS1, CEP15, COL5A2, FZD6, CASP2, B3GNT1, VIPR1, FAR2, GUSBP3, SALL2, NQO2, PLN,
ILK, RET, KIF15, EPRS1, TMEFF1, SLC39A8, PLLP, MEN1, TCF7, ETFB, EIF4B, RNASEH2A, RASSF2, SEMA6A, RBM34, MUC5AC, HACD3, CYP2B6, CHGB, ALDOA, CFD, NDNF, EFEMP2, LY6D, SEZ6L2,
TRMT2B, SPRR3, PIP5K1B, MUC2, NTS, MX2, PQBP1, CD40, CHIT1, BRD7, KARS1, ADIRF, ATP5PD, COLEC11, COQ9, PSMA7, ADRA2A, SRSF1, PPIG, ABLIM1, CIRBP, SFTPD, RFWD3, SLCO2A1, SPC25,
SLC25A5, NUP93, CHEK1, CPVL, CDK5R1, HADHA, RPS6KA1, LRRFIP1, GALNT6, CHRNA3, HOPX, KRT13, MME, HYOU1, TFF3, PAFAH1B3, FBXO21, RUVBL1, RRAS2, MTHFD1, FILIP1L, DDB2, HELLS, UQCRC2, CHN1,
DAG1, FANCI, MT1F, MKI67, AOPEP, KIF20A, FCGBP, MRPL19, ATP5MC3, OIP5, POLR2I, HSPA4, NELL2, LAGE3, OXA1L, UMOD, PXMP2, HAT1, TRIM14, ALDOB, FABP7, SFRP1, AOX1, MZT2A, CCT5

Decreased expression (249):
XIC LTF MBL2 STK26 PEG10 PFN2 GALNT1 RRAGA GABRP LCN2 CD9 LYN SMAD7 SERPINB2 FTH1 H2BC12 CXCL13 TPSAB1 CHAC1 KRAS JUNB TAX1BP3 WASL EPHX1 RNF167
BASP1 CLDN4 VTCN1 NAV3 AMIGO2 ASNS LMNA SNAI2 CTH PMP22 KRT14 NAMPT EREG GADD45A ALDH7A1 H1-2 CX3CR1 PENK NPC2 IGFBP1 PERP PHLDA2 PLAAT3 TIMM22 RHOBTB3
NPC1 CYP1B1 APOD GNA11 TFPI2 IGF2R KIF5B PTK2B SFN CCL20 ZIC1 TGFBI AKR1C3 OSR2 SYNE1 IL2RB AK1 SMURF2 JCHAIN CEBPB TUBB2A FIS1 PLEKHF1 FKBP11 BIN1
APOBEC3B SERPINE2 EFHD2 AKAP9 HTRA1 RALA TNFRSF12A NRIP3 STC2 CXCL10 EML3 DSP LGR5 NEAT1 MBTPS1 CHIC2 NCDN TMEM158 KLF10 CPSF4 CCNG2 MYO6 BIK LGALS1 JMJD6
RIT1 PLAAT4 SLC3A2 CFB FNDC3B PLK2 TM4SF1 TOB1 LEF1 EFNB2 PDLIM4 RAP2A HMOX1 RNASE1 CXCL3 CKM CD84 KLRK1 DUSP5 H1-0 SFRP4 HSPB1 GALE VEGFA SPON2
ABCA2 NOTCH2 WT1 CLCN4 SQSTM1 SRC GPR88 VGLL4 ELOVL5 JAK1 SRPK2 GZMB PXDC1 MLLT11 PLK1 SLC7A11 MINK1 TRIB2 G0S2 MPRIP TSPO DIPK1A P4HTM GZMH S100A2
APOBEC3G TES WDR7 S100A8 CXCL1 DUSP14 PHACTR2 CA12 RASA1 POU2AF1 ARHGAP22 DAPK1 SENP6 PLD3 PTN UPP1 ATP13A3 KCTD5 SMURF1 IGFBP6 ZSWIM8 AKR1C2 RAB9A NISCH SORBS2
NARS1 JAG1 TNFAIP2 MARCHF6 PXN CXCL11 TIPARP PPP1R15A EIF1AX HGS IL1A CD8A RAP2B HDAC5 CST7 PSTPIP2 CYBA GRAMD2B GEM SOCS6 TPM1 RASGRP1 DUSP2 SYNE3 MYB
RNF19B EFHD1 NPY AGAP1 GCLC PFKM EYA2 ANPEP MICAL2 NBL1 ACSL3 DPM3 PTP4A1 CCNA1 DLGAP4 MIR22HG RNPS1 ATP5MF PICALM ALOX5 SLC25A14 TRIB1 RAB6A DNAJB2 IFRD1
EMP3 CSRP1 NDEL1 VAMP2 ADAM10 CXCL5 VAV3 PTGS2 IFI44L ATP2C1 RORA SKIC3 NID2 PIK3R1 MMP7 PKM MYH3 HPSE HERC6 ALDH2 CTSK SH3GLB2 BTG1 ADCY7
